Organism: Homo sapiens
Source: Enrichr library LINCS L1000 Chem Pert
Set type: genes differentially expressed after treatment with a drug or compound
Resource: https://clue.io/

Up-regulated or higher (197):
ELAC2, PRPF18, APOO, STAT3, RTN3, CERS4, PSMA2, COQ8B, EN2, ALDH3A2, CFLAR, CDC25C, MRPL19, LOC145678, KIF5C, NTRK2, DGCR6L, KXD1, FOXL1, CMAS, CDC14B, JPT2, ATP2C1, CCND2, DDB2,
B4GALT4, TMEM106C, NFKBIB, BAP1, CGA, TCERG1, AP2S1, DGKA, COPS7A, MPC2, BAHCC1, CFH, PPP1CC, CYLD, FAM163A, NARS2, OAT, RAB3GAP2, MOCS2, NFIB, CCL25, ARL4A, GOLGA2, GGCX, OGFOD3,
GIN1, APOE, HAVCR1, TRAM2, ART1, ATP2B1, LAMB4, ABCA6, GLP1R, DPM2, PRB1, NR3C1, NOX4, HS2ST1, TBL3, TGFB2, PTK2B, SYK, TBC1D1, ITGB1, POLR1C, P4HA2, PPP1CA, NR0B1, ITPR1,
MBD1, CA3, ARID5B, TCP10L3, KIF18B, ABCA5, GRIK2, CCDC177, CLCNKB, FGFR2, DAP, P4HTM, ARG2, HLF, AQP1, HCG4B, RAD50, PRCP, BTF3P11, KCNK1, CDC20, ZNF512B, EGF, SPEN, HFE,
ELOVL6, ELAVL2, ADCYAP1, ALDH1L1, KAZALD1, B4GALT6, RERE, FRY, FXN, CAV2, TRMT13, TAF1A, HTR3A, TBC1D9B, DDX28, EI24, FTSJ3, NPM1, CHMP4A, NUBP2, TMT1A, IGFBP1, CCHCR1, CCR9, ATP2B2,
DTNA, IL6ST, HNF4G, ADSL, IFI30, RAP1GAP, INPP5D, PANX1, CENPF, UTP14A, ENC1, FGF5, ANKRD6, NPPB, ARHGEF3, NABP1, TGOLN2, XPO7, L1CAM, UGCG, GMDS, ERO1A, GABRB3, CHAF1A, GNL3L,
UBE2C, GALNT2, C11orf71, RFC2, EDEM3, ITGB3BP, STXBP1, UBQLN2, NR1H2, WASHC3, TAF4, INTS9, ITM2B, FAM174C, TCF3, CEP83, PCK2, ECH1, CCDC59, RNF167, SPRR2B, APOF, HEMK1, PWP1, ARF3,
ARMC1, GUF1, CALU, ARHGAP28, AMDHD2, CYP4B1, ATXN10, GDF10, DNAJC24, SLC26A1, FOXC2, INSRR, RASA1, DDX31, APOC1, GJA9, HIVEP3, REG1CP, AP1S1, EAPP, AKR1B1, DDIT4

Down-regulated or lower (325):
AAK1, ABCD1, ABHD2, ACOT13, ACTB, ACTR5, ADAM5, ADAMTS2, ADCY1, ADCY2, ADGRA2, ADGRB3, ADGRE3, ADGRE5, ADI1, AGGF1, AGPAT2, AJAP1, AKAP10, AKAP6, ALAD, ALDH6A1, ALOX12, ALOX5, AMD1,
AMH, AMIGO2, ANKRD27, ANKRD36B, AOAH, AOPEP, AP1M2, AP1S1, AP3S2, AP4S1, APAF1, APC2, APPBP2, AQP1, ARHGAP25, ARHGAP26, ARHGAP33, ARHGDIB, ARHGEF10, ARHGEF40, ARL1, ARMC8, ARMC9, ARSB, ASB1,
ASF1A, ASNS, ASS1, ASTN1, ATP5MJ, ATP5PB, ATP6V0A1, ATP6V0A2, ATP7A, ATP8B2, ATP8B4, B4GALT7, BABAM2, BACE2, BACH1, BAD, BBX, BCAP29, BCL6, BDH1, BFSP2, BIRC2, BLCAP, BLOC1S1, BMP1,
BTBD7, BTN3A1, C2orf68, CACNA1I, CACNA1S, CACNA2D1, CADM4, CALML3, CALR, CAMK2G, CAPNS1, CAPRIN1, CASK, CASP10, CASP7, CCDC28B, CCDC33, CCDC40, CCNP, CCR4, CCT8L2, CCZ1, CD47, CD6, CD84,
CD86, CDC123, CDC14A, CDC16, CDC25A, CDC42EP3, CDH18, CDH2, CDH8, CDKL5, CEBPB, CEBPE, CENPA, CENPC, CENPN, CERT1, CES3, CETP, CHIC2, CHKA, CHRNA4, CHST3, CIC, CLASP2, CLDN9,
CLEC5A, CLIC3, CLTC, CLTCL1, CLU, CNIH1, CNOT6, CNR1, CNTLN, CNTNAP1, COA1, COL10A1, COL11A2, COL4A6, COL5A1, COMMD9, COMT, COPB2, COPE, COX11, COX5B, CPOX, CPSF7, CR2, CRK,
CRYAB, CRYBB1, CSGALNACT2, CTNS, CUL4B, CYB5B, CYBB, CYP1A1, CYP2C9, CYP2D6, CYP3A43, DAXX, DBN1, DCAF13, DCAF15, DCAKD, DEGS1, DENR, DGKA, DHRS2, DIAPH1, DLGAP5, DLK2, DLX4, DMC1,
DNAJC1, DNAJC9, DOT1L, DUSP3, DYNC1H1, EED, EFHD2, EGFR, EID1, EIF4G1, EIF5A, ELMO1, EML3, ENO3, EPHA4, EPS8, EPX, ERN2, ETFB, EVA1B, EVX1, EZR, FAM215A, FAM50A, FBXW4P1,
FCAR, FERMT2, FGF18, FGFR1, FGFR3, FH, FIRRM, FKBP14, FLAD1, FLJ11292, FOLH1, FOXG1, FRAT1, FRAT2, FRMPD4, FUBP1, FXR2, GABRA5, GABRR2, GADD45A, GAS7, GAST, GFI1B, GK, GMIP,
GML, GMPR2, GNAQ, GNAS, GNB3, GORASP2, GPATCH3, GPLD1, GPR25, GPRASP3, GPRC5B, GPX7, GRAMD1C, GRK3, GTF2A1, GTPBP10, GTPBP4, GUCA2B, GUCY1A2, H2AC6, H2AC8, H2AZ2, H2BC5, HGF, HIF1AN,
HLA-DRB6, HMGCS1, HNRNPC, HPCA, HPGDS, HROB, IKBKE, IL1B, ITGB3, ITIH3, JMJD6, KANSL1L, KCNK15, KIF14, KIFBP, KPLCE, LAGE3, LINC00574, LRRC41, LSR, MACF1, MIA2, MYL9, NENF, NGRN,
NMRK1, NPBWR2, NPY, NR2F6, NT5DC2, OXCT1, PAFAH1B3, PIGB, PMP22, PNLIPRP2, POU2F1, POU2F2, PPIG, PPP1R13B, PRSS23, PRUNE1, PSMA5, PSME2, PTK2, PTPRC, RAB21, RAB5IF, RADX, RFX5, RPL39L,
RPN1, RRP8, SACK1E, SATB1, SLC2A9, SLC35F6, SNCA, SRC, ST3GAL6, STAT5B, TFDP1, TIMM17B, TMA16, TOP2A, TRAM2, UBE3B, VCAN, WASF3, ZC2HC1C, ZNF783, ZNF787, ZNF79, ZNHIT2, ZNHIT3, ZNHIT6

Gene set: CPC006 A375 24H-teniposide-1.25
